BRD-A19500257_geldanamycin_HME1_3_h_0.12_um
Homo sapiens, Harmonizome dataset LINCS L1000 CMAP Signatures of Differentially Expressed Genes for Small Molecules

Set type: small molecule perturbation
Association: gene-small molecule associations by differential expression of gene following small molecule perturbation
Measurement: gene expression by L1000 assay

Increased expression (48):
- 1060P11.3
- AQP3 (aquaporin 3 (Gill blood group))
- ARG1 (arginase 1)
- ARHGAP29 (Rho GTPase activating protein 29)
- ARHGEF2 (Rho/Rac guanine nucleotide exchange factor 2)
- ASNS (asparagine synthetase (glutamine-hydrolyzing))
- BAG3 (BAG cochaperone 3)
- BCAT1 (branched chain amino acid transaminase 1)
- CBS (cystathionine beta-synthase)
- CDK2AP2 (cyclin dependent kinase 2 associated protein 2)
- CHI3L1 (chitinase 3 like 1)
- CLGN (calmegin)
- DDIT3 (DNA damage inducible transcript 3)
- DNAJA1 (DnaJ heat shock protein family (Hsp40) member A1)
- DNAJB1 (DnaJ heat shock protein family (Hsp40) member B1)
- DNAJB9 (DnaJ heat shock protein family (Hsp40) member B9)
- FOLR1 (folate receptor alpha)
- GLRX (glutaredoxin)
- HERPUD1 (homocysteine inducible ER protein with ubiquitin like domain 1)
- HSP90AB1 (heat shock protein 90 alpha family class B member 1)
- HSP90B1 (heat shock protein 90 beta family member 1)
- HSPA1A (heat shock protein family A (Hsp70) member 1A)
- HSPA6 (heat shock protein family A (Hsp70) member 6)
- HSPA8 (heat shock protein family A (Hsp70) member 8)
- HSPH1 (heat shock protein family H (Hsp110) member 1)
- HYOU1 (hypoxia up-regulated 1)
- IGKC (immunoglobulin kappa constant)
- IGKV4-1 (immunoglobulin kappa variable 4-1)
- KCTD12 (potassium channel tetramerization domain containing 12)
- KDELR3 (KDEL endoplasmic reticulum protein retention receptor 3)
- LAMP3 (lysosome associated membrane protein 3)
- LIMCH1 (LIM and calponin homology domains 1)
- MANF (mesencephalic astrocyte derived neurotrophic factor)
- MLF1 (myeloid leukemia factor 1)
- MSLN (mesothelin)
- NCALD (neurocalcin delta)
- ODC1 (ornithine decarboxylase 1)
- PRAME (PRAME nuclear receptor transcriptional regulator)
- RAD9A (RAD9 checkpoint clamp component A)
- SFTPA2 (surfactant protein A2)
- SFTPB (surfactant protein B)
- SLC7A11 (solute carrier family 7 member 11)
- SNX11 (sorting nexin 11)
- SPOCK2 (SPARC (osteonectin), cwcv and kazal like domains proteoglycan 2)
- TARP (TCR gamma alternate reading frame protein)
- TRIB3 (tribbles pseudokinase 3)
- TTC3 (tetratricopeptide repeat domain 3)
- WIF1 (Wnt inhibitory factor 1)

Decreased expression (42):
SRPX ID1 ANPEP SPRR1B ELK3 DNAJC12 IER3 PDZK1IP1 PI3 VCAN IGFBP6 PDK4 CDCA4 TSC22D3 KRT15 MT1H SERPINB1 PBX1 SERPINB3 VSNL1 DUOX2 S100A14 CCND2 NID2 KRT6B
TIPARP TFF1 CRABP2 AREG S100A8 NPY1R KRT6A HK2 S100A7 PEX11A S100A9 CDKN2A GLUL RAMP1 AOX1 PHLDA1 DEPTOR
